# Drospirenone_NCI-H1792

Organism: Homo sapiens
Source: Harmonizome dataset Tahoe Therapeutics Tahoe 100M Perturbation Atlas
Set type: drug perturbation
Association: gene-drug perturbation associations by differential expression of gene following drug perturbation
Measurement: gene expression by RNA-seq

Drospirenone perturbation in NCI-H1792 cell line (Tahoe Therapeutics)

Increased expression (100):
- MYH9 (myosin heavy chain 9)
- IGFBP3 (insulin like growth factor binding protein 3)
- SERPINE1 (serpin family E member 1)
- FAM20C (FAM20C golgi associated secretory pathway kinase)
- EEF2 (eukaryotic translation elongation factor 2)
- TRIO (trio Rho guanine nucleotide exchange factor)
- SMAD3 (SMAD family member 3)
- SLC6A6 (solute carrier family 6 member 6)
- BHLHE40 (basic helix-loop-helix family member e40)
- GRB10 (growth factor receptor bound protein 10)
- OS9 (OS9 endoplasmic reticulum lectin)
- HNRNPA1 (heterogeneous nuclear ribonucleoprotein A1)
- UBR5 (ubiquitin protein ligase E3 component n-recognin 5)
- TNIP1 (TNFAIP3 interacting protein 1)
- KDM3A (lysine demethylase 3A)
- PFKP (phosphofructokinase, platelet)
- VEGFA (vascular endothelial growth factor A)
- EIF4H (eukaryotic translation initiation factor 4H)
- COL7A1 (collagen type VII alpha 1 chain)
- CNOT12 (CCR4-NOT transcription complex subunit 12)
- CEP250 (centrosomal protein 250)
- RPL3 (ribosomal protein L3)
- OGA (O-GlcNAcase)
- BASP1 (brain abundant membrane attached signal protein 1)
- LOC112694756 (uncharaterized LOC112694756)
- DYNC1H1 (dynein cytoplasmic 1 heavy chain 1)
- APP (amyloid beta precursor protein)
- SUN1 (Sad1 and UNC84 domain containing 1)
- CTDSP2 (CTD small phosphatase 2)
- SOD2 (superoxide dismutase 2)
- NUMA1 (nuclear mitotic apparatus protein 1)
- PTTG1IP (PTTG1 interacting protein)
- MAP4K4 (mitogen-activated protein kinase kinase kinase kinase 4)
- RBM39 (RNA binding motif protein 39)
- TGM2 (transglutaminase 2)
- ZEB2 (zinc finger E-box binding homeobox 2)
- RUNX2 (RUNX family transcription factor 2)
- NFKBIZ (NFKB inhibitor zeta)
- YBX3 (Y-box binding protein 3)
- AOPEP (aminopeptidase O (putative))
- NTN4 (netrin 4)
- MYC (MYC proto-oncogene, bHLH transcription factor)
- MIDEAS (mitotic deacetylase associated SANT domain protein)
- KSR1 (kinase suppressor of ras 1)
- LHFPL2 (LHFPL tetraspan subfamily member 2)
- MLPH (melanophilin)
- NHS (NHS actin remodeling regulator)
- CABIN1 (calcineurin binding protein 1)
- JUN (Jun proto-oncogene, AP-1 transcription factor subunit)
- UBE2H (ubiquitin conjugating enzyme E2 H)
- CPNE1 (copine 1)
- UBE2O (ubiquitin conjugating enzyme E2 O)
- ADAMTS14 (ADAM metallopeptidase with thrombospondin type 1 motif 14)
- CTNND1 (catenin delta 1)
- GPRC5A (G protein-coupled receptor class C group 5 member A)
- MAFK (MAF bZIP transcription factor K)
- UBR4 (ubiquitin protein ligase E3 component n-recognin 4)
- NPC1 (NPC intracellular cholesterol transporter 1)
- EZR (ezrin)
- FTH1 (ferritin heavy chain 1)
- ACIN1 (apoptotic chromatin condensation inducer 1)
- DDIT4 (DNA damage inducible transcript 4)
- SRRM2 (serine/arginine repetitive matrix 2)
- INTS1 (integrator complex subunit 1)
- SPRED2 (sprouty related EVH1 domain containing 2)
- SUPT6H (SPT6 homolog, histone chaperone and transcription elongation factor)
- IL1R1 (interleukin 1 receptor type 1)
- COPA (coat protein complex I subunit alpha)
- TP53BP1 (tumor protein p53 binding protein 1)
- SEMA4B (semaphorin 4B)
- NONO (non-POU domain containing octamer binding)
- MTHFD2 (methylenetetrahydrofolate dehydrogenase (NADP+ dependent) 2, methenyltetrahydrofolate cyclohydrolase)
- YBX1 (Y-box binding protein 1)
- FAM13A (family with sequence similarity 13 member A)
- FOXO3 (forkhead box O3)
- HYOU1 (hypoxia up-regulated 1)
- TNNC1 (troponin C1, slow skeletal and cardiac type)
- HNRNPH1 (heterogeneous nuclear ribonucleoprotein H1)
- GOLGA3 (golgin A3)
- GOLGA2 (golgin A2)
- ADM (adrenomedullin)
- UBA1 (ubiquitin like modifier activating enzyme 1)
- UBAP2L (ubiquitin associated protein 2 like)
- PPP1R15A (protein phosphatase 1 regulatory subunit 15A)
- DSCAM (DS cell adhesion molecule)
- MINK1 (misshapen like kinase 1)
- HEG1 (heart development protein with EGF like domains 1)
- SREBF2 (sterol regulatory element binding transcription factor 2)
- HLA-C (major histocompatibility complex, class I, C)
- MARCHF6 (membrane associated ring-CH-type finger 6)
- OPTN (optineurin)
- HLA-B (major histocompatibility complex, class I, B)
- ZNF516 (zinc finger protein 516)
- P4HA2 (prolyl 4-hydroxylase subunit alpha 2)
- BCL3 (BCL3 transcription coactivator)
- ACTN4 (actinin alpha 4)
- COL12A1 (collagen type XII alpha 1 chain)
- DUSP16 (dual specificity phosphatase 16)
- SDC4 (syndecan 4)
- SUPT5H (SPT5 homolog, DSIF elongation factor subunit)

Decreased expression (100):
- GAPDH (glyceraldehyde-3-phosphate dehydrogenase)
- VIM (vimentin)
- PDE4D (phosphodiesterase 4D)
- CXCL8 (C-X-C motif chemokine ligand 8)
- ITGA2 (integrin subunit alpha 2)
- CDH13 (cadherin 13)
- FN1 (fibronectin 1)
- EFNA5 (ephrin A5)
- TFPI2 (tissue factor pathway inhibitor 2)
- LOX (lysyl oxidase)
- USP34 (ubiquitin specific peptidase 34)
- DPYD (dihydropyrimidine dehydrogenase)
- SDK1 (sidekick cell adhesion molecule 1)
- CDCP1 (CUB domain containing protein 1)
- MAGI2 (membrane associated guanylate kinase, WW and PDZ domain containing 2)
- NRG1 (neuregulin 1)
- APBB2 (amyloid beta precursor protein binding family B member 2)
- AGAP1 (ArfGAP with GTPase domain, ankyrin repeat and PH domain 1)
- STC1 (stanniocalcin 1)
- RBMS3 (RNA binding motif single stranded interacting protein 3)
- GBE1 (1,4-alpha-glucan branching enzyme 1)
- MTSS1 (MTSS I-BAR domain containing 1)
- ANTXR2 (ANTXR cell adhesion molecule 2)
- HMGA2 (high mobility group AT-hook 2)
- CAMK1D (calcium/calmodulin dependent protein kinase ID)
- AKAP12 (A-kinase anchoring protein 12)
- TIMP1 (TIMP metallopeptidase inhibitor 1)
- HSP90AA1 (heat shock protein 90 alpha family class A member 1)
- CD44 (CD44 molecule (IN blood group))
- SCD (stearoyl-CoA desaturase)
- ITPR1 (inositol 1,4,5-trisphosphate receptor type 1)
- HMGA1 (high mobility group AT-hook 1)
- MAML3 (mastermind like transcriptional coactivator 3)
- RPS8 (ribosomal protein S8)
- ENO1 (enolase 1)
- PHLDA1 (pleckstrin homology like domain family A member 1)
- ZSWIM6 (zinc finger SWIM-type containing 6)
- MSRB3 (methionine sulfoxide reductase B3)
- SYT1 (synaptotagmin 1)
- MEF2A (myocyte enhancer factor 2A)
- TAS2R14 (taste 2 receptor member 14)
- EHBP1 (EH domain binding protein 1)
- RPS12 (ribosomal protein S12)
- JMJD1C (jumonji domain containing 1C)
- SAMD9 (sterile alpha motif domain containing 9)
- PITPNC1 (phosphatidylinositol transfer protein cytoplasmic 1)
- KTN1 (kinectin 1)
- RPS2 (ribosomal protein S2)
- PLOD2 (procollagen-lysine,2-oxoglutarate 5-dioxygenase 2)
- ASCC3 (activating signal cointegrator 1 complex subunit 3)
- SERPINE2 (serpin family E member 2)
- ANKRD28 (ankyrin repeat domain 28)
- RPS6 (ribosomal protein S6)
- PKM (pyruvate kinase M1/2)
- EDIL3 (EGF like and discoidin domains 3)
- RPL37A (ribosomal protein L37a)
- ASPH (aspartate beta-hydroxylase)
- NRP1 (neuropilin 1)
- KDM2A (lysine demethylase 2A)
- TM4SF1 (transmembrane 4 L six family member 1)
- ERO1A (endoplasmic reticulum oxidoreductase 1 alpha)
- RPLP1 (ribosomal protein lateral stalk subunit P1)
- FER (FER tyrosine kinase)
- PTK2 (protein tyrosine kinase 2)
- ATF7 (activating transcription factor 7)
- PARP14 (poly(ADP-ribose) polymerase family member 14)
- POTEF (POTE ankyrin domain family member F)
- DTNA (dystrobrevin alpha)
- NAP1L1 (nucleosome assembly protein 1 like 1)
- PSD3 (pleckstrin and Sec7 domain containing 3)
- RAD51B (RAD51 paralog B)
- IMMP2L (inner mitochondrial membrane peptidase subunit 2)
- DIAPH2 (diaphanous related formin 2)
- UBE2E2 (ubiquitin conjugating enzyme E2 E2)
- MAP4 (microtubule associated protein 4)
- OSBPL8 (oxysterol binding protein like 8)
- GNGT1 (G protein subunit gamma transducin 1)
- IL1B (interleukin 1 beta)
- NAV3 (neuron navigator 3)
- RPL31 (ribosomal protein L31)
- TIMP3 (TIMP metallopeptidase inhibitor 3)
- GREB1L (GREB1 like retinoic acid receptor coactivator)
- ALCAM (activated leukocyte cell adhesion molecule)
- MKLN1 (muskelin 1)
- CDH2 (cadherin 2)
- OXR1 (oxidation resistance 1)
- IFI6 (interferon alpha inducible protein 6)
- TANC2 (tetratricopeptide repeat, ankyrin repeat and coiled-coil containing 2)
- FBN1 (fibrillin 1)
- TPT1 (tumor protein, translationally-controlled 1)
- GPHN (gephyrin)
- CA12 (carbonic anhydrase 12)
- RPS29 (ribosomal protein S29)
- TMTC1 (transmembrane O-mannosyltransferase targeting cadherins 1)
- LRRFIP1 (LRR binding FLII interacting protein 1)
- RPL34 (ribosomal protein L34)
- RAB1A (RAB1A, member RAS oncogene family)
- NHSL1 (NHS like 1)
- GOLGA4 (golgin A4)
- LRBA (LPS responsive beige-like anchor protein)
